# Genes Down-Regulated In Ume1 Suppressor Deletion In Htt103Q Yeasts Vs Control Htt25Q Strain GSE18644

Organism: Mus musculus
Source: Enrichr library HDSigDB Mouse 2021
Set type: gene signatures collected for Huntington's disease research
Resource: https://www.hdinhd.org/

Genes (93):
- Ergic2 (ERGIC and golgi 2)
- Bmp2k (BMP2 inducible kinase)
- Prpf6 (pre-mRNA splicing factor 6)
- Sec11c (SEC11 homolog C, signal peptidase complex subunit)
- Tagln2 (transgelin 2)
- Fkbp2 (FK506 binding protein 2)
- Timm10 (translocase of inner mitochondrial membrane 10)
- Slc39a13 (solute carrier family 39 (metal ion transporter), member 13)
- Enpp6 (ectonucleotide pyrophosphatase/phosphodiesterase 6)
- Bet1 (Bet1 golgi vesicular membrane trafficking protein)
- Fnbp1 (formin binding protein 1)
- Tkfc (triokinase, FMN cyclase)
- Slc33a1 (solute carrier family 33 (acetyl-CoA transporter), member 1)
- Haao (3-hydroxyanthranilate 3,4-dioxygenase)
- Dynll1 (dynein light chain LC8-type 1)
- Hfm1 (helicase for meiosis 1)
- Bet1l (Bet1 golgi vesicular membrane trafficking protein like)
- Czib (CXXC motif containing zinc binding protein)
- Tead3 (TEA domain family member 3)
- Pkm (pyruvate kinase, muscle)
- Mat1a (methionine adenosyltransferase 1A)
- Enpp1 (ectonucleotide pyrophosphatase/phosphodiesterase 1)
- Ncbp1 (nuclear cap binding protein subunit 1)
- Enpp3 (ectonucleotide pyrophosphatase/phosphodiesterase 3)
- Ido2 (indoleamine 2,3-dioxygenase 2)
- Srr (serine racemase)
- Rbmx2 (RNA binding motif protein, X-linked 2)
- Mtrf1l (mitochondrial translational release factor 1-like)
- Ido1 (indoleamine 2,3-dioxygenase 1)
- Kmo (kynurenine 3-monooxygenase)
- Decr2 (2-4-dienoyl-Coenzyme A reductase 2, peroxisomal)
- Fnbp1l (formin binding protein 1-like)
- Lyrm4 (LYR motif containing 4)
- Ccnb2 (cyclin B2)
- Sec11a (SEC11 homolog A, signal peptidase complex subunit)
- Dynll2 (dynein light chain LC8-type 2)
- Pbdc1 (polysaccharide biosynthesis domain containing 1)
- Kdsr (3-ketodihydrosphingosine reductase)
- Cds2 (CDP-diacylglycerol synthase 2)
- Lsm12 (LSM12 homolog)
- Nmnat3 (nicotinamide nucleotide adenylyltransferase 3)
- Pomt2 (protein-O-mannosyltransferase 2)
- Pigm (phosphatidylinositol glycan anchor biosynthesis, class M)
- Impdh1 (inosine monophosphate dehydrogenase 1)
- Minpp1 (multiple inositol polyphosphate histidine phosphatase 1)
- Cox6a1 (cytochrome c oxidase subunit 6A1)
- Taldo1 (transaldolase 1)
- Nmnat2 (nicotinamide nucleotide adenylyltransferase 2)
- Enpp2 (ectonucleotide pyrophosphatase/phosphodiesterase 2)
- Cnn2 (calponin 2)
- Sptlc2 (serine palmitoyltransferase, long chain base subunit 2)
- Mtrf1 (mitochondrial translational release factor 1)
- Kynu (kynureninase)
- Amt (aminomethyltransferase)
- Chpt1 (choline phosphotransferase 1)
- Alg14 (asparagine-linked glycosylation 14)
- Eef1akmt1 (EEF1A alpha lysine methyltransferase 1)
- Gfer (growth factor, augmenter of liver regeneration)
- Ermp1 (endoplasmic reticulum metallopeptidase 1)
- Impdh2 (inosine monophosphate dehydrogenase 2)
- Rabac1 (Rab acceptor 1 (prenylated))
- Cept1 (choline/ethanolaminephosphotransferase 1)
- Atox1 (antioxidant 1 copper chaperone)
- Enpp5 (ectonucleotide pyrophosphatase/phosphodiesterase 5)
- Prmt5 (protein arginine N-methyltransferase 5)
- Thumpd1 (THUMP domain containing 1)
- Cox6a2 (cytochrome c oxidase subunit 6A2)
- Gys2 (glycogen synthase 2)
- Pigu (phosphatidylinositol glycan anchor biosynthesis, class U)
- Trip10 (thyroid hormone receptor interactor 10)
- Rrm1 (ribonucleotide reductase M1)
- Pklr (pyruvate kinase liver and red blood cell)
- Srm (spermidine synthase)
- D2hgdh (D-2-hydroxyglutarate dehydrogenase)
- Polh (polymerase (DNA directed), eta (RAD 30 related))
- Gapdhs (glyceraldehyde-3-phosphate dehydrogenase, spermatogenic)
- Selenoi (selenoprotein I)
- Sptlc3 (serine palmitoyltransferase, long chain base subunit 3)
- Gapdhrt2 (glyceraldehyde-3-phosphate dehydrogenase, retrotransposed 2)
- Rps10 (ribosomal protein S10)
- Sord (sorbitol dehydrogenase)
- Pudp (pseudouridine 5'-phosphatase)
- Cds1 (CDP-diacylglycerol synthase 1)
- Slc39a7 (solute carrier family 39 (zinc transporter), member 7)
- Gys1 (glycogen synthase 1, muscle)
- Enpp4 (ectonucleotide pyrophosphatase/phosphodiesterase 4)
- Mat2a (methionine adenosyltransferase 2A)
- Sft2d3 (SFT2 domain containing 3)
- Crym (crystallin, mu)
- Nmnat1 (nicotinamide nucleotide adenylyltransferase 1)
- Slc2a13 (solute carrier family 2 (facilitated glucose transporter), member 13)
- Isyna1 (myo-inositol 1-phosphate synthase A1)
- Epc1 (enhancer of polycomb homolog 1)

Study: GSE18644
